# App Endosomal B-Ctfs Ab GSE128343 3

Organism: Homo sapiens
Source: Enrichr library RNAseq Automatic GEO Signatures Human
Set type: genes differentially expressed between conditions of a GEO RNA-seq study

Up-regulated or higher (250):
ABCC4, ABCC9, ADAMTS17, ADCY5, ADCY8, ADGRL2, ADRA1A, AKAP12, AKAP7, AKT3, ALDH7A1, AP000769.1, AP1M2, APLF, ARAP3, ARHGAP10, ARL4C, ARPP21, ASCC3, ASNS, ATF5, ATP2C1, AUTS2, BBX, BDH2,
BEST1, BRS3, C21orf91, CACNB4, CAPN6, CCDC144NL, CCDC88C, CCNB1IP1, CCNG1, CDH12, CDH6, CDH9, CHD7, CHODL, CHRM5, CHST11, CNKSR2, CNN2, CNTNAP4, CNTNAP5, COL7A1, CSDE1, CSMD2, CTNND2, CYSLTR2,
DACH1, DCBLD1, DCC, DDIT3, DDIT4, DENND3, DGKI, DGKK, DIAPH2, DNAH2, DNAH6, EBF1, EDA2R, EEF1A1, EIF3F, EIF3H, EIF4B, ELMOD1, ELN, ELOVL2, EPB41, EPHA5, EPHB1, FAM13A, FAM241A,
FAM53B, FAR2P1, FIG4, FKBP14, FLRT2, FNDC3B, FOXO1, FOXP1, FRAS1, GALNT17, GPC2, GPC6, GPR12, GPR149, GPR179, GRIK2, HCN1, HERC3, HERPUD1, HMGCLL1, HNRNPA1, HSPA6, ID4, IER5, IFTAP,
IKZF1, INHBA, INSM1, INSYN2B, IQCJ, IQCJ-SCHIP1, ISL1, KCNA4, KIF26B, KIF5C, KITLG, KLF4, KLF8, LAMC2, LDLRAD4, LHX6, LHX8, LINC02693, LMO3, LMO4, LRATD2, LRMDA, LRP2, LRRC1, LRRC3B,
LRRTM1, LRRTM2, LSAMP, LYPD1, MC4R, MCF2L2, MCTP1, MEIS1, MIA2, MMP11, MTHFD2, MTMR2, MYLIP, NACA, NCOA1, NECTIN3, NEFM, NELL2, NGF, NINL, NTRK1, NTRK3, ONECUT2, PAG1, PALMD,
PCDH19, PDE10A, PDLIM3, PDYN, PEX5L, PHGDH, PLCL2, PLCXD2, PLEKHA7, PLK2, PLXND1, POTEF, POTEI, PPP1R1B, PRKX, PTPRE, PTPRT, QARS, RALGAPA1P1, RAPH1, RASGEF1B, RCC2, RENBP, RERE, RGS6,
RHBDD1, RHOBTB3, RND3, ROBO1, RORA, RP11-124L9.2, RP11-1415C14.3, RP11-146B14.1, RP11-572P18.1, RPL12, RPL17, RPL22, RPL26, RPL31, RPL34, RPL36A, RPL39, RPL5, RPL6, RPL7, RPS12, RPS13, RPS15A, RPS18, RPS21,
RPS23, RPS24, RPS27A, RPS3, RPS3A, RPS4X, RPS6KA3, RPS8, RXRG, RYR1, SDCBP, SERTAD4, SHMT2, SIAH3, SLC35F4, SLC38A6, SLC3A2, SLC6A7, SLC9A7, SLITRK6, SNHG32, SOX11, SOX8, SPCS3, SRGAP1,
SSBP2, STAC, STRIP2, SUCO, SV2B, SYNE3, SYT4, TENM2, TENM3, TES, TMCC3, TNXB, TPD52, TPT1, TSPAN2, ULBP2, UTRN, VLDLR, WHRN, YPEL2, ZBTB20, ZDHHC23, ZFHX3, ZNF503, ZNF560

Down-regulated or lower (250):
ANKH, PTPRR, RBFOX1, TCF4, IGSF11, LBH, TRPC4, PTN, HTR7, KHDRBS2, CACNA2D1, NRP2, MCAM, GALR1, THSD7B, PCDH11X, EOMES, SFMBT2, TAFA2, ENDOD1, GPRC5B, PAX6, UNC5C, RCN1, DAB1,
GRIA1, OPCML, SP9, CPNE6, ERBB4, ENTPD3, ZNF385D, SALL1, MIR9-1HG, COL19A1, OTOGL, FAM110B, FABP3, C11orf96, CHRM3, PCDH11Y, BRINP3, MINAR1, CSMD1, SPRY2, NES, PTPRK, PAWR, CALM1, CHN2,
TIAM1, AK5, ANXA2, HPGD, ROR1, EPHA3, C1orf115, GJD2, ZNF804A, TAFA5, SHISAL1, PHLDA1, RP11-327P2.7, MDGA1, KCTD15, MATN2, NETO2, IPCEF1, NAB1, LGI1, PDZRN3, WNT7A, CHRM2, SDK2, DUSP26,
GFRA2, CDH20, KIRREL3, HS3ST1, CNTN3, CDH13, FAM163B, CDH22, IGFBP5, SPON1, SPARC, CDH23, EPHA6, TPBG, PDGFD, NEBL, ADARB2, THY1, KAZN, BTBD3, STUM, CACNG5, EMC10, SSTR2, ATP1A2,
NPY1R, SLC24A3, MAGEH1, CPLX2, TLE4, LAPTM4B, TRPS1, NTM, KCNH5, HDAC9, LPL, KLF13, ST8SIA5, PPM1E, RNF144B, SYT10, DPP10, PBX1, GLRA3, SCD5, AFF1, ADCYAP1R1, CDK14, ADCY2, SCG2,
JAG1, SNTG1, BCL6, ASIC2, GALNTL6, MYC, ZIC3, FAT1, PCDH7, PLCB1, CEMIP2, GRM1, VIPR2, FAM107A, NKAIN2, BAALC, FRMPD4, CELF4, SIPA1L1, MMP14, IRS4, KCNC2, LUZP2, CLU, SORL1,
ARF3, SHANK1, GUCY1A1, VSTM2B, KCNIP1, SP8, GUCY1A2, GSN, EPB41L3, CDH10, HS6ST2, NTNG1, SYNDIG1L, PACSIN2, RASGRF2, KCNJ3, BMP3, SNRNP25, ZNF385B, DLX1, KCNK2, INSM2, PTPRM, SHISA6, TRH,
NXPH1, SPOCK2, SINHCAF, NNAT, TAGLN2, NPNT, DCDC1, KCNA5, DUSP6, CITED2, MBP, APOE, SLC4A4, SHISA2, CX3CR1, GRIK3, PLEKHH2, CADM1, MYO16, CTBP2, SNCA, PARD3B, DYNC1I1, WSCD2, KCNAB1,
MEF2C, HOMER2, RPP25, VWC2, IFITM1, ADARB1, TGFA, PTPRU, GRIA4, CCND2, LRRC4B, CXCR4, TRHDE, EPHA7, SEMA6A, UBE2QL1, BEX5, SLC17A6, MXD4, SH3GL2, LRP1B, FAT4, SYNPR, LAMC1, EPS8,
MGLL, GRM8, NRGN, NCDN, SEMA5B, BRINP2, CDH18, EYA4, MPPED1, AGBL4, TIAM2, ST6GAL2, SPOCK3, PITPNC1, SYP, SORCS1, ACKR3, WLS, GALNT13, GUCY1B1, WNT5A, PHACTR3, FREM2, NCALD, COL5A2

Study: GSE128343
